LJP005 HS578T 3H-GSK-690693-3.33
Homo sapiens, Enrichr library LINCS L1000 Chem Pert

Set type: genes differentially expressed after treatment with a drug or compound
Resource: https://clue.io/

Up-regulated or higher (36):
CSRP2 MT1G MYOF TOX SNAP25 KLF9 SAT1 SOX4 DSP CHI3L1 PTGS2 TM4SF1 LRRC17 MT1E IGFBP5 MT1X FOS EREG DPYSL3 MT1HL1 BEX1 TNC SATB1 CREG1 CEBPD
MT1H MXI1 CBLB INHBA GLUL ADAM9 KRT7 CADM1 MT1F C6orf62 GALNT1

Down-regulated or lower (19):
HSPA1A, TSPAN13, HBEGF, S100P, CASP10, FABP4, PLAC8, ADRB2, MME, PMM2, DEFB1, MAT2A, CBR3, PPARG, ETS2, GAS2L1, PEG3, HSPA6, GCH1
